# ATM_knockdown_18_GDS1852

Organism: Homo sapiens
Source: Enrichr library Kinase Perturbations from GEO
Set type: genes differentially expressed after knockdown, knockout, mutation or overexpression of the named gene
Resource: http://www.ncbi.nlm.nih.gov/geo/

Up-regulated or higher (300):
CASK, BUB3, MTHFD1, SCAMP1, GLDC, AAMP, PSMC6, UQCRC2, IFI30, ZNF274, CRABP2, TSEN34, SLC9A6, EIF3E, PMPCB, GALE, ENO1, GSN, GALNT6, GSTM3, VAMP8, RGS2, TGFB1, XPNPEP1, LTA4H,
TCEA1, DNASE1L1, HSPD1, CCND1, CCDC85B, ECH1, HPRT1, GYS1, CRYZ, PIR, ANXA2, SLC12A7, EN2, GMPS, PTP4A2, GBE1, IMPDH2, SLC3A2, PHGDH, TYRO3, ASS1, NDUFB8, RPL9, PRPF19, ALDH18A1,
SUMO3, GLUL, CTSB, KCNK1, PRCP, PSMC4, SF3B4, F12, SELENBP1, ACOT7, MDH1, RTCA, ILF2, NMT1, CTSV, ANXA6, RBMX, MRPS12, NEFL, CBS, STK24, CDC25B, BAG3, FEZ1, HSPA14,
ANK3, TK1, IARS1, STOML2, MAT2B, BAMBI, AK1, DYNLT3, NMU, SEPHS1, DUSP5, ATP5F1B, GPX1, UBE2S, PARG, DAZAP1, ECHS1, RABAC1, ANOS1, UQCRH, MORF4L2, WBP11, PDCD6, IFI16, TAF5,
TCEAL1, EXOSC2, PCSK5, CKS1B, HLTF, CD9, LDHA, GDI2, PTPRA, PDCD4, JUP, HNRNPA2B1, CD63, MDK, TRIP13, GK, GSTO1, PLOD2, CD44, EIF2S2, TIMP1, RGS10, PSIP1, PPA1, TM9SF3,
BNIP3, SHMT2, CGA, SELENOP, HSPA9, CCT3, AHSA1, SMNDC1, SLC38A1, RPGR, NUSAP1, RAB31, RNASEH2A, RPS6, TXN, NR2F6, ODC1, GOLM1, KIF5C, GATA3, RRM2, EMP3, APMAP, PFKP, EEF1A2,
CAMLG, COX6C, ALDH2, SLC16A1, HDAC1, PDLIM2, DROSHA, PKP3, TMED10, SNX5, KRT18, SULT1A1, ID1, RPS24, COASY, ADD3, TRAPPC3, HOMER2, YME1L1, CST3, IFITM1, COPB1, PGAP6, MICU1, COX5A,
TPD52, GLA, HEXB, CITED1, RAD23A, ACBD3, PSAT1, SDHC, FABP5, ROBO1, AUH, NPTX1, SNRPB, TPI1, MRPS30, RAC3, NCOR2, SHOC2, FKBP1B, DDX39A, PDIA3, ITPR3, CCT8, UCP2, TUFT1,
ANXA7, TARS1, PLS3, RBCK1, DPM1, PYGL, RBBP7, ARL2, TRIB3, HOXB2, TOM1L1, SPINT2, PDSS1, VRK1, TOPBP1, OAS3, ATP5PF, ATP5IF1, PSMD5, DDAH1, HTATIP2, PRIM1, HSPBP1, FKBP1A, BUD23,
NDUFS6, EIF3K, CLASRP, COCH, TIMM23, HPSE, IFITM2, TFDP2, TESK2, ARPC1B, ZNF226, DSTN, AGPAT2, SPTLC1, CLU, METAP2, POLR1D, VDAC1, SERPINE2, SEPHS2, CA2, MTCH2, ZWINT, KIF5B, UBA2,
OAZ1, ARL3, NET1, LSM3, NDRG1, HK1, ATP5MC3, HNRNPR, CSNK1A1, KCMF1, IDH3B, RTN2, FXYD5, QSOX1, CAT, CDC25C, OAT, NUP155, PTTG1, EIF3H, ANXA1, SMC4, ENO2, FARSA, HACD1,
MAGEF1, PBK, PGAM1, PPP6C, RPL28, S100A10, ADAM10, CDC123, PIGP, CTSL, MRPL3, AKAP8L, PHYH, SSBP1, LARP1, ERCC1, CBR3, RAB5A, ATRAID, TOR1A, LMO2, PNP, IDH1, S100A13, ACTR3

Down-regulated or lower (300):
ABCF1, ABL1, ACAD8, ACO2, ACTA2, ACTR1B, ADH5, AGPAT1, AKR1B1, AKR7A2, ALCAM, ANXA5, AP1B1, AP3S2, ARAF, ARF4, ARPC1A, ATP5MC2, BAG6, BAK1, BAZ1B, BLMH, BRD1, BRD2, BRD7,
BRD8, BTN2A1, BTN2A2, BYSL, CASP3, CBX1, CCNB1IP1, CD2BP2, CDC5L, CDYL, CLCN3, CLOCK, COPB2, COPS3, COTL1, CRK, CSNK1E, CSNK2B, CSRP2, CTCF, CTPS2, CTSA, CUTA, CXXC1, CYB5R3,
CYB5R4, DDX10, DECR1, DHCR7, DNM2, DNPH1, DPYSL2, DUSP14, DUSP22, EIF1AX, EIF4ENIF1, ENC1, EXT1, FAM8A1, FBN2, FBXO7, FGD1, FKBPL, FLII, FOXF2, FXR2, G3BP2, GALNT1, GATA6, GGA1,
GMNN, GNA11, GNB1, GNB2, GPC3, GPS2, GPX4, GRB10, GSK3B, GSTA4, GTF2H5, GTPBP6, H1-2, H2AZ1, H2AZ2, H2BC12, H2BC5, HBS1L, HES1, HEY2, HSD17B10, HSP90AB1, HYOU1, ID4, IFT27,
IRX5, ITGAE, JAK1, KARS1, KATNB1, KDELR2, KDM6A, KEAP1, LAMA4, LANCL2, LIG3, LSM2, LSS, LYPD1, MACROH2A1, MAGED1, MAGED2, MAN1A2, MAP1LC3B, MAP2K2, MAP2K4, MAP3K7, MAPK6, MAPK7, MAT2A,
MBD3, MCM3, MCM5, MCRS1, MED1, MED16, MFAP2, MICA, MLH1, MLYCD, MPDU1, MPST, MPV17, MRPL17, MRPL40, MRPL49, MRPS7, MRS2, MSL3, MXD4, MYD88, MYL6, MYL6B, MYLIP, NAP1L3,
NAP1L4, NASP, NCBP2, NDEL1, NDUFA2, NDUFB11, NDUFB2, NDUFS8, NDUFV2, NELFE, NELL2, NFATC3, NFYA, NGRN, NHLH2, NOL7, NRN1, NSMAF, OFD1, PAFAH1B1, PARP1, PBXIP1, PCDH17, PCSK1N, PDGFC,
PDHA1, PDLIM3, PEA15, PHF1, PHTF1, PIAS4, PIK3R3, PIN1, PIP4K2B, PITPNA, PMF1, POLA1, POLR2B, POMZP3, PPP2R5D, PPP3CA, PPP4R1, PQBP1, PRDM2, PRPF8, PRPS2, PRR3, PRRC2A, PSMD1, PSMD7,
PSMG2, PTTG1IP, PUDP, PUM2, RAB9A, RANBP9, RAP2A, RBBP4, RC3H2, RGL2, RMC1, RND3, RNF4, RNF8, RPA1, RPL31, RREB1, RXRB, SAFB, SATB1, SCAMP3, SDF2, SDF2L1, SEC31A, SESN1,
SGCB, SH3BGRL, SH3GL1, SLC25A4, SLC30A9, SLC39A6, SLIT2, SMARCA4, SMARCB1, SMARCE1, SMO, SNHG32, SNRPC, SNX4, SPAG7, SREBF2, SRSF3, SRSF7, STAG1, STAT3, STK25, STK38, TAF10, TCTA, TFAP2A,
TFE3, TIGAR, TIMM13, TIMM17B, TIMM8B, TMEM11, TMSB15A, TNFAIP1, TP53I3, TPBG, TPD52L2, TPP1, TRAPPC2, TRAPPC2L, TRIM27, TRIM44, TRIP12, TRO, TSC22D1, TSPAN13, TSPAN6, TTC3, TUBB, TULP3, TXNL4A,
TYMS, UBE2G1, UBL5, UBQLN2, UCHL1, UFD1, USP13, USP16, USP22, USP9X, UXT, VAPB, VARS1, VPS28, VTI1B, WASF3, WFS1, WHR1, YWHAE, ZNF177, ZNF207, ZNF24, ZNF263, ZNF35, ZNHIT1

Study: GDS1852
